Organism: Homo sapiens
Source: Enrichr library Aging Perturbations from GEO
Set type: genes differentially expressed between older and younger samples
Resource: http://www.ncbi.nlm.nih.gov/geo/

Up-regulated or higher (213):
CYP1B1, LOC100190986, BMS1P2, ACOT2, DEPP1, RYR3, ITGB4, ELOVL7, NPIPB5, BBS2, BRD2, ANKRD20A9P, EIF3CL, H3-3B, YWHAE, CD74, SOX9, TARBP1, SLPI, AGAP7P, DDIT4, RPS26, H2AC19, RBM3, HSD17B7,
MT-CO3, AP1G2, FKBP5, LOC729218, PKD1P1, ACYP2, LOC100506966, GTF2H3, SOD2, MALAT1, PLPP3, JSRP1, CD163, TMBIM1, CREG2, LOC100289333, HILPDA, PHYHD1, PCP4, ARHGEF1, ERBIN, LPL, NNMT, HLA-DPA1, SIGLEC12,
IFITM3, IFITM2, ACKR1, RPL37A, EEF1B2, HBG2, C1orf162, FADS1, HLA-DRB5, FOS, TXNIP, MEST, F3, IGFBP3, PLP1, HBA1, HBD, CCN1, NSA2, OPHN1, PMP2, ZFP36, XIST, LYVE1, DUSP1,
TRIM47, CD93, CEBPD, MDH1, LOC101928307, HBB, DEFA3, ID2B, ZNG1F, CHURC1, RPLP0P6, ATP1B2, MT-ATP6, SLC37A2, LOC100507197, EDN1, APLNR, RAB31, YY2, PROP1, SLC14A1, MEG8, MT-ND6, TMIGD2, GJB6,
RPS25, SERPING1, APOLD1, SH2B2, PLSCR4, MGC12488, SRGN, IFITM1, NPIPB15, CP, SPP1, LOC90834, PMS2P9, ORC6, LYRM9, LOC284379, SNORD114-3, SOX2, NPIPB3, GFAP, FAM107A, MGP, FAM161B, PDLIM1, STARD9,
EBF4, RASD1, SAT1, ANO8, SPX, ANKRD36, NEAT1, GPR34, TPD52L1, NAMPT, LINC00537, LOC100506295, ZNF385A, ANKRD20A11P, LOC100506922, S100A8, CNN3, CIMIP5, HP, CSF3, CHI3L1, GALNT15, TMT1A, C1R, MT1M,
LOC399491, RASEF, KIF5A, RBM6, SMG1P5, LOC100272216, CALM3, RAPGEF4, AQP4, ADGRG1, LINC01094, DBI, XRCC2, SLC18B1, LINC00844, S100P, GOLGA8B, IGFBP7, KIAA0894, COLEC12, ARHGEF25, KCNN3, CLK1, SIX3-AS1, TTC32,
LINC00342, TBC1D3H, LOC100505937, CDR1, SLC39A12, SERPINA3, BAG3, IL33R, HCLS1, SLC26A2, ANKRD36B, GMPR, ADD3, ATOSA, CFHR1, PAPSS2, AHCYL1, TIMP1, TNS2, SLC1A3, LOC100506076, LINC00632, CENATAC, VSIG4, ALOX5AP,
HLA-DRA, GADD45A, NBPF20, RGS1, SNHG6, ZNF808, CCN2, RFX4, RHBDF2, DTNA, LINC01000, APOD, TMEFF2

Down-regulated or lower (386):
DPY19L3, CDK5, ACOT7, PDIK1L, SRRD, GSTT2, SEMA3C, LOC100288092, LINC01007, MPLKIP, ACTR3B, RAB26, ARPC4, HSPA13, LOC284244, KCNV1, ZNF804A, FASTKD1, ZFP3, BRINP2, TMEM132D, GNAI1, PIP5K1B, PSPH, VXN,
B3GALT2, TPD52L2, SAP130, CRNKL1, LY6H, VIP, RTN4RL2, TMEM183BP, RPL18AP3, KIF21B, ZNF521, CACNG2, TRRAP, BBS10, XKR4, MRPL4, KDM5D, TAX1BP3, FAR2P2, YIPF3, ICAM2, ANKRD34C, YTHDF3, AMFR, POP7,
ASPHD2, GSTM5, LOC653602, SLITRK2, TMEM39B, ARPP21, ROBO1, ADO, EPHX4, ZNF615, EIF1AY, DNAJB1, SUDS3, PLA2G4A, CYFIP1, MTFR1L, YJEFN3, FGF12, FSCN1, PRPH2, CALN1, PFN1, CYP51A1, ATP2C1, RRAGB,
THSD7A, NFIL3, TAFA1, MIR100HG, HMGCR, IER5, DGKB, PPP1R1A, ILF2, CELSR2, EGR1, MAN1A1, ZDBF2, KCNJ2, CYRIA, SERTM1, NRBF2, NICOL1, ISG15, AMPH, THY1, LRRTM1, SOX8, PANX1, NQO1,
CALB2, MAL2, LRIF1, LOC113230, ALDH1A1, SELENOM, SIRT1, PSMB3, GSKIP, ANXA3, DIABLO, KLF10, VSTM2A-OT1, ADGRB2, DNAJC17, LOC100507248, TXNDC16, GNG3, ADRA2A, GNG11, RERG, MORC3, BCHE, CDH13, EXOC8,
SLC32A1, SCAND1, RHBDD2, CSPG5, PLPP7, PIP5K1C, TMEM158, LGALS1, EML1, TBCK, UBE2W, SMAP2, UCHL3, THAP1, ZBTB2, OPN3, LRP1B, DUSP7, ARHGAP20, DHCR24, JAM2, STYK1, MPND, PLPPR4, ATP13A2,
ARC, CUTA, SOWAHA, RNF166, GPR83, RRP15, RCN1, HADH, ICAM5, SNX6, ZBTB8A, GPI, SLC61A1, EPC2, RGMB, GABRD, MAST3, PROM1, DCXR, SMIM43, STIP1, CRH, ITPKA, P2RY12, KLC2,
PEF1, RPS4Y1, CA4, ASB13, CYP46A1, DACT1, GPNMB, PRDX5, LRRC73, BTBD8, LSM7, PTPRR, KCND2, SPHKAP, ALDOA, TTC13, SPATA2L, TENM2, DNAAF2, LRRN1, WDR24, KCTD21, MARCHF2, TPRA1, ZNF184,
NKAIN3, SPRED1, FABP3, PRCC, ANKRD34A, ZNHIT1, ADIRF, NEUROD1, GLCE, SSTR1, RGS4, HES4, PPP1R14A, B3GAT1, ACVR1, PJA1, RAB33A, SERF2, LAMP5, MRPS23, PCP4L1, KCNK12, VLDLR, LOC100510175, ARL6,
PTPN20, CELF6, OLFM3, LOC100130705, TIPE1, TTTY15, FREM3, NECTIN3, UBE2S, CRY1, ELMO1, MSMO1, C15orf40, UNC13B, PAK5, ABTB3, TMEM160, TMEM200A, LYSMD1, RERGL, STIMATE, ANO3, OTUD6B, RACGAP1, POP5,
TYRP1, UBA3, KLHL15, LHX2, CUEDC2, TCIM, SLC16A14, DNAJC14, DHCR7, PPIB, BRINP3, CACNB3, SLITRK4, LIG4, TRAPPC5, ABCG2, C1QTNF4, SLC24A3, LRRC8B, HIBCH, TMEM183A, NLGN1, EIF6, PARK7, MRPL44,
KCNF1, FSD1, RPN1, ATP6V0B, KIT, NR4A2, LINC00622, ANLN, INTS2, CDH12, SHPRH, BHLHE40, CPNE2, NGEF, CHRM1, LYSMD3, NUCB1, BDNF, PRMT7, ARHGDIG, KCTD4, SERPIND1, CA10, PANK4, TMEM65,
FAM110C, LRFN3, ZBTB21, ADAMTS3, ID1, ELOVL4, CMTR2, ZDHHC23, USP9Y, TNNI3K, RABAC1, SLC30A1, BBS12, GPR17, MAP2K4, DNLZ, DRD1, ST6GAL2, CEP126, IFI27, MATCAP2, CLEC3B, GTF2E1, NXPH1, MRPS2,
H2BC12, TESK1, LINC01102, NWD2, MRPL54, NDUFA8, PLPPR5, DUSP14, RAB1B, SLC39A10, GPX1, ART3, MRPS17, NETO2, ICE1, ATP6V0D1, EGR3, LRCH2, SLC16A1, EEIG2, ZUP1, DDN, SLC17A6, PABPC4, PCDHB10,
ATG101, PENK, NPTX2, CHIC2, JAZF1, KLHL26, BAD, GRPEL1, LOC286052, NRSN2, TPST2, C11orf87, ABHD8, CAPN3, SST, BZW2, PLK2, PIP4K2C, SCN3B, LBH, PRMT6, CALB1, SLC71A1, CKS2, PLS1,
LRRTM4, TAC3, INPP5A, FARSA, HSPH1, LOC729680, CORO1C, STARD4, NCEH1, VSTM2A, CORO1A

Gene set: Human brain (frontal cortex) 55 years vs 100 years GSE53890 aging:230
Study: GSE53890
